Gene list: CPC006 SKLU1 6H-menadione-10.0
Species: Homo sapiens
Database: Enrichr library LINCS L1000 Chem Pert
Set type: genes differentially expressed after treatment with a drug or compound
Resource: https://clue.io/

Up-regulated or higher (105):
- MIS18A (MIS18 kinetochore protein A)
- JTB (jumping translocation breakpoint)
- FAM149B1 (family with sequence similarity 149 member B1)
- LRRC14 (leucine rich repeat containing 14)
- CELF3 (CUGBP Elav-like family member 3)
- MAP3K3 (mitogen-activated protein kinase kinase kinase 3)
- CCDC25 (coiled-coil domain containing 25)
- MLLT11 (MLLT11 transcription factor 7 cofactor)
- TRAPPC3 (trafficking protein particle complex subunit 3)
- PRKAG2 (protein kinase AMP-activated non-catalytic subunit gamma 2)
- CASP6 (caspase 6)
- MNAT1 (MNAT1 component of CDK activating kinase)
- TBC1D13 (TBC1 domain family member 13)
- ENDOU (endonuclease, poly(U) specific)
- TRIM13 (tripartite motif containing 13)
- CAPG (capping actin protein, gelsolin like)
- BLTP2 (bridge-like lipid transfer protein family member 2)
- B4GALT4 (beta-1,4-galactosyltransferase 4)
- ASPA (aspartoacylase)
- PNMA2 (PNMA family member 2)
- ZNF83 (zinc finger protein 83)
- HUNK (hormonally up-regulated Neu-associated kinase)
- PIH1D1 (PIH1 domain containing 1)
- P2RY13 (purinergic receptor P2Y13)
- SORBS3 (sorbin and SH3 domain containing 3)
- NABP1 (nucleic acid binding protein 1)
- CLDN7 (claudin 7)
- BMP3 (bone morphogenetic protein 3)
- CA6 (carbonic anhydrase 6)
- DRD1 (dopamine receptor D1)
- HNF4G (hepatocyte nuclear factor 4 gamma)
- NFKBIE (NFKB inhibitor epsilon)
- MELK (maternal embryonic leucine zipper kinase)
- DAP (death associated protein)
- UBE2C (ubiquitin conjugating enzyme E2 C)
- IL13RA1 (interleukin 13 receptor subunit alpha 1)
- ARID5B (AT-rich interaction domain 5B)
- PTK2B (protein tyrosine kinase 2 beta)
- NPR2 (natriuretic peptide receptor 2)
- AP1S1 (adaptor related protein complex 1 subunit sigma 1)
- ESR1 (estrogen receptor 1)
- ENPP1 (ectonucleotide pyrophosphatase/phosphodiesterase 1)
- EPS8 (EGFR pathway substrate 8, signaling adaptor)
- ERG (ETS transcription factor ERG)
- GRM5 (glutamate metabotropic receptor 5)
- ATP1A1 (ATPase Na+/K+ transporting subunit alpha 1)
- RAB11FIP2 (RAB11 family interacting protein 2)
- AKT3 (AKT serine/threonine kinase 3)
- ARHGAP35 (Rho GTPase activating protein 35)
- TCP10L3 (t-complex 10 like 3 (pseudogene))
- TNK2 (tyrosine kinase non receptor 2)
- ARHGAP33 (Rho GTPase activating protein 33)
- CARMIL1 (capping protein regulator and myosin 1 linker 1)
- GIT2 (GIT ArfGAP 2)
- CBR3 (carbonyl reductase 3)
- KDM4A (lysine demethylase 4A)
- PKP3 (plakophilin 3)
- NOX4 (NADPH oxidase 4)
- FAIM (Fas apoptotic inhibitory molecule)
- PHKB (phosphorylase kinase regulatory subunit beta)
- AGK (acylglycerol kinase)
- FBXL12 (F-box and leucine rich repeat protein 12)
- YJU2B (YJU2 splicing factor homolog B)
- FAM234B (family with sequence similarity 234 member B)
- AP1S2 (adaptor related protein complex 1 subunit sigma 2)
- NPR3 (natriuretic peptide receptor 3)
- C1orf54 (chromosome 1 open reading frame 54)
- TMEM97 (transmembrane protein 97)
- CD44 (CD44 molecule (IN blood group))
- MVB12B (multivesicular body subunit 12B)
- CMAS (cytidine monophosphate N-acetylneuraminic acid synthetase)
- EMC7 (ER membrane protein complex subunit 7)
- NPAT (nuclear protein, coactivator of histone transcription)
- HDAC6 (histone deacetylase 6)
- CCHCR1 (coiled-coil alpha-helical rod protein 1)
- BCLAF1 (BCL2 associated transcription factor 1)
- SYK (spleen associated tyrosine kinase)
- AMDHD2 (amidohydrolase domain containing 2)
- DERA (deoxyribose-phosphate aldolase)
- CACNA1I (calcium voltage-gated channel subunit alpha1 I)
- KLHL26 (kelch like family member 26)
- CDC14B (cell division cycle 14B)
- NR3C1 (nuclear receptor subfamily 3 group C member 1)
- BIN3 (bridging integrator 3)
- NTS (neurotensin)
- ARHGAP28 (Rho GTPase activating protein 28)
- MOG (myelin oligodendrocyte glycoprotein)
- NRF1 (nuclear respiratory factor 1)
- ELAC2 (elaC ribonuclease Z 2)
- IGFBP1 (insulin like growth factor binding protein 1)
- NSUN6 (NOP2/Sun RNA methyltransferase 6)
- GPR107 (G protein-coupled receptor 107)
- ZNF768 (zinc finger protein 768)
- ATP11A (ATPase phospholipid transporting 11A)
- GUCY1B1 (guanylate cyclase 1 soluble subunit beta 1)
- C6orf62 (chromosome 6 open reading frame 62)
- APOE (apolipoprotein E)
- DEFB1 (defensin beta 1)
- GLYR1 (glyoxylate reductase 1 homolog)
- EN1 (engrailed homeobox 1)
- DLEC1 (DLEC1 cilia and flagella associated protein)
- GJB5 (gap junction protein beta 5)
- POLR1C (RNA polymerase I and III subunit C)
- UBQLN2 (ubiquilin 2)
- GEMIN4 (gem nuclear organelle associated protein 4)

Down-regulated or lower (53):
MMP2, NGRN, CTNNA1, OXCT1, ZNHIT3, ACTL7A, BLMH, ADAM17, HEXIM1, ADD3, PLEKHH3, TRAM2, AAK1, ALDOA, FEV, ZNF79, GMIP, ZNHIT2, ZNF787, F7, CTSE, ABCC8, ZNF783, MIF, DNAH3,
CPSF7, CTDP1, ACTB, ALDH9A1, NOC2L, COLGALT2, LAMP2, ATF2, BLOC1S1, ANAPC5, AP3S2, CLEC1B, DAXX, ARHGEF17, BBS4, NIPSNAP1, ALPL, SNHG20, ZNHIT6, MAPKBP1, MISP, PDE4DIP, HESX1, BTBD7, STUM,
PIK3C2B, GAB2, ADAM28
